Organism: Homo sapiens
Source: PTMsigDB
Category: sites that change under a treatment, curated by PhosphoSitePlus

Proteins with sites that go down (3):
- AKT1 (AKT serine/threonine kinase 1): S473 down; PMID 16908594, 17621270
- MAPK1 (mitogen-activated protein kinase 1): T185 down; Y187 down; PMID 16908594, 17621270
- MAPK3 (mitogen-activated protein kinase 3): T202 down; Y204 down; PMID 16908594, 17621270

Signature: THC
